Organism: Homo sapiens
Source: Harmonizome dataset Sci-Plex Drug Perturbation Signatures
Set type: drug perturbation
Association: gene-drug perturbation associations by differential expression of gene following drug perturbation
Measurement: gene expression by RNA-seq

Increased expression (500):
TFF1 SYTL2 BCAS3 DSPP CTSD KRT19 RPS2 CELSR2 RPS8 SMIM14 PABPC1 IGFBP5 ERBB3 NRCAM SCD EMP2 XBP1 GREB1 RPS5 ATXN7L1 RPS3 RPL13A CUX1 SQLE ZKSCAN1
UBL4A CELF1 RPL37A RPL18 GNAS FDPS MTDH ESR1 FTH1 RPL38 SLC39A6 MSI2 RPL11 TRPM7 ERBB4 CXXC5 EPHA4 MYOF RPS21 FOXP1 TXNIP RERE SLC7A2 TTC3 HS3ST3A1
KDELR1 CST3 SLC24A3 MAVS ATP5F1E LDLR CD24 RPL15 ABHD12 RSL24D1 NRP1 BMPR2 DTNA EIF4B USP32 RAB31 PTPN12 MED13 MAPKAP1 SLC38A1 COX8A FNBP4 EEF2 RPLP1 PAWR
RPL3 FAU RPL30 RPS6 XIAP MRPL13 PRR14L RPL23 ARMC9 CTNND2 GATAD2B STYXL1 HSPB1 RPL7A BCAS1 GNB1 MAPKAPK2 TMEM150C RACK1 SLC2A10 RPL12 DCDC2 TLK1 RABGAP1L BCL2L1
PAN3 PARK7 MVD GNPDA1 PANK3 MUSK MAP2K5 TRIM27 TFF3 OXR1 IGF1R TUG1 GLCCI1 TMSB4X RPLP0 RPS7 KPNA6 SCUBE2 USP34 MUC1 NHERF1 PRPF8 ASH1L C6orf62 TANC2
RPS16 INSIG1 RPS18 SACK1B RPS17 CASK ITGB4 NAV1 RPL6 RC3H1 MYO5C SYBU SLC29A2 BBX IL13RA1 TMBIM6 ADNP ALCAM ATP6V1G1 SNX29 CLTB DIP2B MDM2 RPL8 TCAF1
MYL12B AMZ1 USP3 TAOK1 BRK1 ANKRD28 PREX1 OSBPL2 CERS6 GTF2IRD1 ATG7 RAD9A RABL6 PTPRF SLC38A2 TPD52L1 EEF1A2 B4GALT1 IER5L GPBP1L1 GNB2 FOXO3 RPS12 FARP1 NEDD8
CBFA2T2 BIRC6 VHL BABAM2 SMAD3 RAPH1 BCAT2 HMGCR NINJ1 ERC2 LDLRAD4 SDK1 MUC5B USP33 SLC25A1 PLEKHB2 CALML5 MLXIP MGLL SAMD1 NUDCD3 RPL28 WWP1 RPS15 KIAA0319L
ARL15 RUFY1 WIPF1 CNOT10 GTF2I MPP2 UBE2R2 TRERF1 C1orf159 TBC1D9B LRBA AOPEP BCAS4 ZHX3 MCM4 SSH1 RAD51C TAPBP PIK3R1 TMSB10 RMND5B ABHD2 YTHDC2 TTLL10 RBM47
CACNG4 FAF2 NTAQ1 S100A10 IMMP2L LONRF2 KANK2 GOLGA2 BLTP2 CDC73 RBMX RPS11 PRKD2 PACS1 FAR1 MAN1A1 SLC39A11 DDB1 DHCR7 RPN2 TASOR LDAH AHNAK INTS6 GABPB2
XRCC5 BRCA2 MBOAT7 BRD4 NAV2 SERPINE1 CRK HNRNPK SMCHD1 AEBP2 TNRC6B JTB ACLY KANSL1 TMOD3 ERRFI1 STC1 TAB2 STC2 GAREM1 KIAA1217 KANSL1L GLRA3 AGPAT3 DICER1
DNM2 OCLN SNX9 ABAT MLPH HS3ST5 TGFB2 IREB2 RAP1GAP2 CERS2 BTN3A3 TNKS FAM174B JARID2 DNAJB14 KMT2E HDLBP EYA2 ARHGAP12 MAPK8 COG8 TBCK CDC14A RPL4 BAZ2A
CENPF SASH1 POGZ METRNL YIPF2 NIPSNAP1 MTMR3 CD151 ARFGEF1 PFDN5 TOP2A R3HCC1L SMG5 LY6E TBC1D17 RNF213 MRS2 LDLRAD3 RPN1 RPRD2 TAF13 PLIN3 SCAF11 CLTCL1 SSR2
ARMCX5-GPRASP2 NDUFC2 CYBA SYT1 CAPN8 BOD1L1 SFTPA2 MACROD1 MXD4 TSLIG1 RPL5 RBPMS MAPK14 SOS2 SPAG9 UBA52 CCT7 LGALS12 RSU1 KRTAP11-1 FDFT1 TAF4 SEMA4B EIF2AK1 UQCRC2
FNBP1 NICOL1 SUPT3H BRI3BP MREG PHF3 CDK14 WDR59 ZDHHC14 LATS2 RABGAP1 RPSA PLEKHA6 TRIQK RPS4X ZNF83 CATSPERG USP42 FARP2 SLC9A2 BCAR3 TP53 DDX42 H2BC8 CCDC6
CTTNBP2NL MPG SECISBP2 GNA12 SLC35H1 ARHGEF3 CLDN3 LGALS3 PAIP2 WAPL SSR1 OGA CSNK1G1 DDOST TMTC3 SREBF2 KSR2 RETREG3 HDGF TMEM117 DOK7 PPP1CB KANTR ABCA3 TNFRSF1A
RO60 MYO1B TEAD1 PHB1 DPY30 S100A14 SPRED2 NUSAP1 RPS24 HMGN1 NBPF1 ACIN1 CTSB PSMA7 SEMA3B LSM3 RPS27A RSRP1 OCIAD2 PARG PLK2 PIGG MGA UGCG MAL2
NINL TPT1 RDX UBXN4 HEXA DEPDC5 MANBA TUFT1 DTNB NALF1 ZFR PIGN GAB2 SHANK2 DENND1A TACC2 MYLIP ZNF512B TGFB1 MED12L PYGL DHX32 KCTD20 DCBLD2 DBT
PRKCSH RORA DOCK1 NF1 SPTY2D1 GOLGA8B TOB2 MEPCE RBM15 EIF4G2 PPHLN1 CCDC125 NOA1 SLC31A1 CHD9 TMEM116 ATP11C SLC25A24 FBXW8 SMU1 VPS25 ATP6AP2 ACVR1 PRKX MZT2A
PRKAG1 UBA2 SRSF3 GNAI2 CALU CFDP1 FOXRED2 TM9SF2 PTGR1 FXYD3 MTIF2 ATOSA CMBL LRRC58 RABEP1 NQO1 HTATSF1 COL4A5 CORO1B ATXN3 RPL27A EEIG1 SLC2A13 BTBD1 LOC112694756

Decreased expression (500):
WWOX SULF2 BRIP1 GATA3 LARGE1 SIPA1L1 PLCB1 TPM4 VMP1 TRPS1 GPC6 DSCAM INPP4B ELOF1 NCAM2 PARD6B TRIM33 TRIM37 AREG ADAMTS19 PBX3 IFI6 MALRD1 DIAPH1 SMYD3
MKI67 AGR2 CENPP PRKDC STK24 GFRA1 MAST4 COX6C PRKCE TULP4 ZFAND3 EIF4G1 SRGAP1 ATAD2 THSD4 CPA6 HIPK2 PTPRG TBC1D5 MACROD2 TAC4 YLPM1 WWC1 KRT8 GAPDH
LRP1B SLC25A25 KMT2A GMDS PSMD6 CLTC NRIP1 AGAP1 TMEM64 GNGT1 SIPA1L3 MYH9 PLEC TUBB NR6A1 GREB1L SIK3 TCF12 KMT2C UBB TMEM164 SHISA9 CLASP1 RDH11 IDH2
SETD5 LPP CSE1L ARHGAP11B BMP7 PIP5K1A ATXN10 NSD1 JMJD1C PCDH7 DHX15 ANKRD17 SLC12A2 CDKAL1 PKM ABCA5 PUM2 GLYR1 NPDC1 CLSTN2 SERPINA3 HIPK1 ENO1 EIF3B PDZRN3
AGO3 NOP58 TNPO1 ITGB1 COA1 RREB1 FAF1 EDF1 NRDC CALM2 SRRM1 NPNT SRPK1 THOC7 GLG1 NUMB SCAMP3 ZSWIM6 TBC1D9 MAP4K3 METTL8 KIAA1958 VTI1A ASCC3 DIAPH2
GSK3B SKA2 OLA1 APBB2 NUP153 GRB2 COPE NT5DC1 PPM1D SHROOM3 GPATCH2 ABL1 GALNT10 RFWD3 H3-3B HERC1 VCP PDSS2 GLO1 RBBP4 LARP4B NPC2 NPAS3 STARD13 STRN3
SEMA3C EEF1D NOCT MORF4L2 TCF25 JUP RAB7A TMEM132A SRRM2 GMPS CHLSN ANKS1B HSP90AA1 TOM1L2 PPM1H BTBD7 IFI27 FANCI ARHGAP32 PMEPA1 MTCH2 PHF14 YWHAZ USP14 HM13
GPATCH8 RALY PRC1 POLR2A MYO16 ANKRD11 ATRNL1 TEX14 LMNA LYPD6B ADD1 PPM1G P4HB PITPNA APPBP2 CCDC47 PPP4R3A PPP6R3 UBE4B DIS3L ATP1B1 DAAM1 DENR LRP10 NUP188
MAST2 GON4L ATP5MJ RERG ANO10 PCED1B ARID1B CNNM4 VTA1 GPHN TRIR SNX1 DNAJC1 SEL1L RNASE12 LGALS3BP HCFC1 PTPRA CARMIL1 TECPR2 PIEZO1 IP6K1 UNK CEP350 MIDEAS
CDC42BPB FERMT2 FBXO42 TEX2 SCLT1 DNAJB6 ACTR3 MRFAP1 FUT8 ACTN1 FAM222B HIF1A SMC1A NUP62 ST8SIA4 PDE8A FANCM RPS25 POLK NUP58 AP1M2 FBXL17 SYAP1 PCMT1 ATG10
RABEP2 EZH1 SINHCAF GTF3C1 NCKAP5 RALGAPA1 PSMD2 TCF7L2 ARHGAP35 ARID4B NAALADL2 LATS1 TLK2 PCNT CTNNA1 KATNBL1 RAD51B ZC3H18 SLC39A9 IGFBP4 FOXK1 RYBP ETV6 RSRC1 NSD3
TENM3 PSMD7 CDK4 PPP6C NUCKS1 ANLN PPCDC ERN1 CCDC88C UBR2 MAML3 MYO9B NIPAL2 SUCLG2 SPATS2L PCNX1 EARS2 NRG3 CNOT4 TRIM14 SND1 WDHD1 CEP128 RBL2 ISG15
VPS13D C19orf53 SRGAP2 LRIF1 TRAM1 TPX2 KDM3B DCPH1 EPB41L2 TOP3A E2F3 TPR ZNF148 ZFHX3 NDUFS8 MAGI3 GFOD2 EHBP1 MRTFB PGRMC2 ZCCHC17 YWHAE USP25 UBE2E1 RNF38
EIF2AK2 PPDPF BAZ1A STAT3 HIBCH TMPO TPBG ESYT1 ITGB5 SMG1 UTP20 SCYL2 MYH14 DGKH DCTN5 ELOB CDK12 PPP2R5C SYTL4 PNISR SEC63 GRN TACC1 METTL15 RAD23A
BAZ2B ZC3H3 TRIP12 RPS9 ERO1A PUS7 MYO1E DDX11 NSD2 CHFR RFC3 PITRM1 IARS1 ARFGEF3 CADM1 SP3 SLC1A5 DLGAP3 LMX1B CHD6 GALNT1 RBM6 TRAPPC12 EPPK1 PTGES3
ECD SFPQ CHMP1A LRIG1 NUP155 SOS1 APOOL BLM RSF1 ALG8 TIAL1 WASF2 CKAP5 PARD3B TMTC2 TPM3 NIPBL ARHGAP17 TRIM25 ABCC1 GNB5 DHRS7B RAB33B GATAD2A THBS1
EXD3 MYCBP2 TLN2 TTC17 AP2M1 TAMM41 CARM1 KNL1 DCAF5 ECHS1 PRIM2 SLC27A4 LRCH1 BZW2 CHMP4B RPAP2 DHX57 SPG7 NR2C1 KDM1A CDK5RAP2 IPO9 PAFAH1B1 MEF2A OGDH
RANBP17 FZR1 SVIL RNF34 MAD1L1 MFSD11 LMNB2 CDC42BPA PPM1A EEF2K SCAF8 TM7SF3 DYNLL2 PPIG RPL29 ACACA SLC3A2 MOCOS FKBP4 SPNS1 REPS1 SPPL3 CCT2 DYRK1A HEATR6
RRP36 TLE1 ZC3H13 CASP2 BLTP3A FRYL ITCH LRRC69 PTGES2 CD9 XPR1 ZNF718 LAMC1 IQANK1 WEE1 PIAS1 PTBP3 RABEPK PGCKA1 MLYCD ZBTB4 DMTF1 FARS2 ATIC UNC45A
EYA3 RRP12 VAPB HP1BP3 NR4A2 HDGFL3 PTPRK PA2G4 MAP7D3 CA12 POLR2L C1orf21 EIF2S1 ARSG FAM168A TAF3 POTEF PDS5B CENPB FNDC3A DNAJC11 POGK GLRX3 ST3GAL1 PGR

Gene list: MCF7_Alendronate sodium trihydrate_10nM_24h
Alendronate sodium trihydrate 10nM perturbation in MCF7 cell line at 24h timepoint (Sci-Plex)
